# CRCGN008_HEPG2_24H:I14

Organism: Homo sapiens
Source: Harmonizome dataset Carcinogenome Chemical Perturbation Carcinogenicity Signatures
Set type: small molecule perturbation
Association: gene-small molecule perturbation associations by differential expression of gene following small molecule perturbation
Measurement: gene expression by L1000 assay

1-benzyl 2-butyl phthalate 10.56 um perturbation at 24 h in HEPG2 (Carcinogenome)

Increased expression (59):
STIMATE PPARG ANO1 HERC6 ARL4C WDTC1 CBR3 INPP4B PRR15L IKBKE GPER1 NOSIP INHBC TIAM1 MAP7 KLHL9 LPAR2 TSPO GPATCH8 PXMP2 RAB31 PLSCR1 CXCL5 NPDC1 XPO1
PGAM4 NOD2 EREG TCN1 SRD5A2 BAMBI STEAP1 RNASE4 DOLPP1 PDSS1 ARF5 ARID4B COBL SDHAF1 NTSR1 RFNG UFM1 NUDT2 PEX11B ANXA10 GMDS CERS1 ABHD10 FADD PTGIR
LOC122526780 DHRS4 C1GALT1 ANG CD248 PAOX DCUN1D4 ALDH2 CREG1

Decreased expression (48):
CCNB2 GNAS ST6GALNAC2 UGDH GDF15 HERPUD1 TIMM9 JMJD6 SLC35F2 HMGCS1 SUPV3L1 PSMD10 DDX3Y TXNDC9 TSKU AURKA LSM5 RPS27L SQSTM1 THNSL2 MXRA7 LRPAP1 PLEKHA2 BCAM SLC20A2
PER3 SGCG CPAP PGAM2 ATP5F1E GARS1 DUSP28 AFAP1 MKNK2 UQCRQ UBE2V2 TAF9B COX6C C2CD3 FLRT1 COX5B RPN2 SMARCAL1 ONECUT2 PTPRN PHF20L1 KBTBD2 KLHL12
